Organism: Homo sapiens
Source: Harmonizome dataset Tahoe Therapeutics Tahoe 100M Perturbation Atlas
Set type: drug perturbation
Association: gene-drug perturbation associations by differential expression of gene following drug perturbation
Measurement: gene expression by RNA-seq

Increased expression (100):
MYH9, FLNA, IGFBP3, HNRNPA1, RHEX, PPP1R15A, GAPDH, PABPC1, APP, SPTAN1, GBE1, OXR1, ACTN4, PCSK5, RPS4X, EEF2, ZNF608, MYOF, PCBP2, HSP90AA1, HNRNPU, SMAD3, EZR, MACC1, HSP90AB1,
HIVEP2, P4HB, ALCAM, MT2A, APLP2, CRIM1, ANXA1, PKM, PRELID2, NPM1, PTMA, WWC1, ADAM9, RBPMS, CANX, NEDD4L, SPTBN1, DNM2, AKAP9, ANXA11, LDHA, RPL3, NUCKS1, CALR, APOL1,
SET, P4HA1, SEPTIN9, BNIP3L, IRS2, MIDEAS, PLEC, TMF1, TPI1, TNIP1, PAX8, DSG2, SVIL, GOLGA4, KRT18, DIAPH1, TNFAIP2, BICC1, OPTN, CTNND1, HSPA8, GOLGB1, TRIM2, VEGFA, HSP90B1,
ANP32B, GLIS3, RBMS3, DSPP, FTH1, FHIP1A, POU5F1, TBC1D9B, GYS1, ERO1A, CHD3, BNIP3, SF3B2, PFKFB4, XPO1, SCRN1, DYNC1H1, HNRNPA2B1, ZBTB20, EEF1G, UBC, RAD23B, ACTG1, SRRM2, HELZ

Decreased expression (100):
- DCBLD2 (discoidin, CUB and LCCL domain containing 2)
- UBE2E2 (ubiquitin conjugating enzyme E2 E2)
- ASPH (aspartate beta-hydroxylase)
- DLC1 (DLC1 Rho GTPase activating protein)
- HMGA2 (high mobility group AT-hook 2)
- SIPA1L3 (signal induced proliferation associated 1 like 3)
- PSD3 (pleckstrin and Sec7 domain containing 3)
- HSPA5 (heat shock protein family A (Hsp70) member 5)
- CD44 (CD44 molecule (IN blood group))
- TPT1 (tumor protein, translationally-controlled 1)
- ANKRD10 (ankyrin repeat domain 10)
- BICD1 (BICD cargo adaptor 1)
- AHNAK (AHNAK nucleoprotein)
- RPL31 (ribosomal protein L31)
- BRIP1 (BRCA1 interacting DNA helicase 1)
- RPL37A (ribosomal protein L37a)
- FTL (ferritin light chain)
- LIMCH1 (LIM and calponin homology domains 1)
- NF1 (neurofibromin 1)
- LPP (LIM domain containing preferred translocation partner in lipoma)
- ITGA3 (integrin subunit alpha 3)
- RPS24 (ribosomal protein S24)
- LAMC2 (laminin subunit gamma 2)
- ITGB1 (integrin subunit beta 1)
- EGFR (epidermal growth factor receptor)
- ABCC3 (ATP binding cassette subfamily C member 3)
- CCND1 (cyclin D1)
- NUFIP2 (nuclear FMR1 interacting protein 2)
- LAMA4 (laminin subunit alpha 4)
- DOCK4 (dedicator of cytokinesis 4)
- ASAP2 (ArfGAP with SH3 domain, ankyrin repeat and PH domain 2)
- MAP4 (microtubule associated protein 4)
- CREB5 (cAMP responsive element binding protein 5)
- RPS3 (ribosomal protein S3)
- SMURF2 (SMAD specific E3 ubiquitin protein ligase 2)
- FLNB (filamin B)
- RPS12 (ribosomal protein S12)
- GPR39 (G protein-coupled receptor 39)
- PCED1B (PC-esterase domain containing 1B)
- NT5E (5'-nucleotidase ecto)
- THSD4 (thrombospondin type 1 domain containing 4)
- ANXA2 (annexin A2)
- RPS25 (ribosomal protein S25)
- MKLN1 (muskelin 1)
- SBF2 (SET binding factor 2)
- NFAT5 (nuclear factor of activated T cells 5)
- ATG7 (autophagy related 7)
- VDAC1 (voltage dependent anion channel 1)
- DIAPH3 (diaphanous related formin 3)
- RPS27A (ribosomal protein S27a)
- UBASH3B (ubiquitin associated and SH3 domain containing B)
- ITGA6 (integrin subunit alpha 6)
- RFC3 (replication factor C subunit 3)
- TAS2R14 (taste 2 receptor member 14)
- DOCK3 (dedicator of cytokinesis 3)
- ARHGAP26 (Rho GTPase activating protein 26)
- SRGAP1 (SLIT-ROBO Rho GTPase activating protein 1)
- FRAS1 (Fraser extracellular matrix complex subunit 1)
- RPS19 (ribosomal protein S19)
- PHLDB2 (pleckstrin homology like domain family B member 2)
- SCLT1 (sodium channel and clathrin linker 1)
- SLC38A2 (solute carrier family 38 member 2)
- CMSS1 (cms1 ribosomal small subunit homolog)
- RPL30 (ribosomal protein L30)
- LUC7L3 (LUC7 like 3 pre-mRNA splicing factor)
- PLEKHA1 (pleckstrin homology domain containing A1)
- PTK2 (protein tyrosine kinase 2)
- EREG (epiregulin)
- FMNL2 (formin like 2)
- F3 (coagulation factor III, tissue factor)
- ANKHD1 (ankyrin repeat and KH domain containing 1)
- IER3 (immediate early response 3)
- EHBP1 (EH domain binding protein 1)
- FAF1 (Fas associated factor 1)
- RPS16 (ribosomal protein S16)
- HERC4 (HECT and RLD domain containing E3 ubiquitin protein ligase 4)
- GSTP1 (glutathione S-transferase pi 1)
- ATP13A3 (ATPase 13A3)
- RASA2 (RAS p21 protein activator 2)
- THOC2 (THO complex subunit 2)
- FBXO11 (F-box protein 11)
- BTBD7 (BTB domain containing 7)
- SEMA3C (semaphorin 3C)
- RPS29 (ribosomal protein S29)
- RPL28 (ribosomal protein L28)
- PARD3 (par-3 family cell polarity regulator)
- ASAP1 (ArfGAP with SH3 domain, ankyrin repeat and PH domain 1)
- EFCAB13 (EF-hand calcium binding domain 13)
- MTAP (methylthioadenosine phosphorylase)
- SLC38A1 (solute carrier family 38 member 1)
- KPNA4 (karyopherin subunit alpha 4)
- RPL35A (ribosomal protein L35a)
- RYK (receptor like tyrosine kinase)
- UGGT2 (UDP-glucose glycoprotein glucosyltransferase 2)
- BIRC6 (baculoviral IAP repeat containing 6)
- ZFAND3 (zinc finger AN1-type containing 3)
- FBXL2 (F-box and leucine rich repeat protein 2)
- NABP1 (nucleic acid binding protein 1)
- TNFRSF10B (TNF receptor superfamily member 10b)
- BCAR3 (BCAR3 adaptor protein, NSP family member)

Gene set: Elimusertib hydrochloride_HEC-1-A
Elimusertib hydrochloride perturbation in HEC-1-A cell line (Tahoe Therapeutics)
